Organism: Rattus norvegicus
Source: Enrichr library DrugMatrix
Set type: genes differentially expressed in rat or human cells and tissues after a compound
Resource: https://ntp.niehs.nih.gov/drugmatrix/

Up-regulated or higher (328):
Vcam1, Nrep, Ucp2, Gsta3, Herpud1, Cox7a2l, Fech, Tgfbr1, Rps19, Mmp2, Pik3cd, Dek, LOC100910973, Rps10, Psmb7, Acyp1, Arhgap27, Etfb, Eif4a1, Ptgds, Eef1g, Snx3, Rps20, Flna, Creld2,
Selenop, Mpp1, Cmtm7, Pnp, Micos10, Tcf7, Shisa5, Cuta, Cd44, Fmnl1, Selenow, Spcs3, Tyrobp, Sdhd, Nop53, Aif1, Nedd4, Vsir, Ndel1, Bpgm, Hopx, Il16, Rack1, Vegfa, Clu,
Mgp, Mdh2, Psmb2, Idh3g, Zcchc7, Tagln, Itm2c, Furin, Irf2bpl, Mrps23, Nnt, Mat2b, Numa1, Srm, LOC366772, Pklr, Fbxl5, Rpl6, Pnrc1, Git2, Mrfap1, Rfc1, Dstn, Nubp1, Rpl10a,
Erp29, Ly86, Rab24, Sp110, Hsbp1, Ndfip1, Pnrc2, Psmb9, Pdia4, Lck, Psma6, Ccni, Smpd1, Dazap1, Comt, Cd37, Wipf1, Dcun1d5, Calm2, Rsad2, Swi5, Limd2, Pttg1ip, Ptprc, Csrp1,
Rbpms, Pdia3, Prex1, Rpsa, Gmfg, Timm23, Inhbe, Atp5f1c, Prdx1, Tubb5, Cxcl10, Tmem9b, Ctsz, Rbm39, Fcgrt, Atp1b3, Tln1, Fnbp4, Cd63, Cenatac, Cxcl12, Psmb10, Nptxr, Polr2g, Fcna,
Gspt1, Srgn, LOC120101643, Ccr7, Rpl35a, Prdx2, Jchain, Cybc1, Adora3, Col6a1, Map2k5, Uqcrc2, Sp140, Snx5, Irf1, Cdc42, Apoe, Trir, Rpl23, Hspa8, Rpl12, Rpl39, Plac8, Tmed10, Gstt3,
Txn1, Fermt3, Tns1, Gdi2, Popdc2, Rps7-ps20, Sesn1, Ctss, Tmed9, Tram1, Psma2, Nherf1, Nme2, Ets1, Bri3, Irf7, Tbpl1, Rps17, Npm1, Cd36, Cyb561a3, Dnpep, Clic5, Trim28, Rpl10,
Ppp1r18, Selenoh, Prelid1, C1qc, Ak3, Atp5mc2, Psmc2, C17h6orf62-ps1, Prkd2, Rpl29, Maf1, Ifit1, Nptn, Slc45a3, Tmcc2, Pon2, RGD1561181, Ldhal1, Jak3, Cnp, Use1, Hnrnpa1, Glul, Lsp1, Ostf1,
Fth1, Septin1, P4hb, Prkar2a, Ppfibp1, Tmem50a, Snn, C1h11orf58, Macroh2a1, Hnrnph3, Akr1a1, Iah1, Mesd, Tpm4, Med15, Dnase1l3, Nup153, Dock8, Acta2, Kmt5c, Ccdc47, C1qa, Ltbp4, Gda, Osbpl9,
Sert1, Npc2, Lamp1, Ccz1, Rps5, Rnaset2, Slc48a1, Ivns1abp, Srsf11, Arhgdib, Prg2, Lbr, Rad23b, Psmc4, Tent4b, Zfp410, Psme1, Adamtsl4, RT1-Da, Taldo1, Cdipt, Ppdpf, Pfdn5, Raly, Gpx3,
Arhgap45, Il2rg, Acp5, Hspa5, Smim14, C1s, Zfx, Ttyh3, Eif3g, Fuca1, Lrba, Ptcd3, Cdc25b, Prph, Ilk, Tuba1b, Cd48, Hmox1, Prf1, Cavin1, Akr1b1, Srsf5, Serpinb9, S100a9, Vps29,
Arpc1b, Fzd5, Dynll1, Ppp2r1b, Ndufs7, Terf2ip, Adprs, Sdf2l1, Tmbim6, Bsg, Grn, Slpi, Anxa1, Ccl5, Slc25a3, Rcbtb2, Pkn1, Psmd4, Prkar1a, Sub1, Ercc3, Pycard, Ppp1cc, Ppp1r12c, Smad5,
Sptbn1, C1qb, Serping1, Ep300, Fbln5, Creg1, Eef1b2, Etnk1, Cd53, Rraga, Copb2, Gabarap, Ibsp, Rps3a, Cmpk1, Mrpl17, Esam, Cavin2, C1h19orf12, Dhrs1, Nlgn2, Mfge8, Gpsm3, Itgb2, Tmed2,
Copa, Rhog, Ifrd2

Down-regulated or lower (272):
Med25, Cebpd, Bzw2, Hnrnpm, Ccna2, Rfx1, Alas2, Gins1, Ints14, Lage3, Pola2, Gpha2, Srd5a3, Kntc1, Ccng1, Usp2, Acaa2, Clcn1, Park7, Man1a1, Tubb4b, Lsm5, Memo1, Cks2, Xpo7,
Kel, Carhsp1, Mgat3, LOC120102456, Hmga2, Pcbp1, Casp2, Pabir1, Snrnp27, Tmod1, Zfp469, Msl2, Mllt6, Tmem256, Rpp30, Nsmaf, Alad, Arhgap11a, Lypla2, Sod1, Gars1, Ran, Ece1, Rbbp6, Gstp1,
Prps1, Dusp2, Abhd8, Ip6k1, Kgd4, Hdac1, Haus4, Katnbl1, Tcp1, Vps51, Rrp7a, Serpini2, Clk4, Ptpa, Baz1b, RGD1564906, Lig1, Rai14, Cggbp1, Dapk1, Pacc1, Ndufa5, Uba2, Kmt2c, Psmd2,
Minpp1, Sdcbp, Rpl32, Pitrm1, Plpp3, Cyb5a, Luc7l2, Larp4b, Shmt2, Mta2, Hbs1l, Hmgn3, Vdr, Fbl, Zc3h15-ps3, Psma4, Tjap1, Ube2j2, Hmbs, Asic3, Tpt1, Ppp4r3a, Prpsap2, Ccl6, Arl8b,
Itpa, Uhrf2, Cnot10, Racgap1, Aqr, Diaph1, Mknk1, Sfr1, Pkd2, Ppp1r9b, Dnajc9, Ahcy, Serbp1, Hk1, Fancd2, Rita1, Chst10, Lcp1, Cic, Efr3a, Tardbp, Rnf10, Snrpel1, Wdr1, Chmp5,
Pecr, Anp32e, Zfand6, Ca2, Ncapd2, Abi1, Acd, Nup93, Clta, Eif2s1, Alpk3, Kpna3, Cxxc5, Spon2, Pacsin2, Smap2, Il18, Ctla2a, Slc40a1, Triobp, Mfn2, Runx1, Stx1b, Prr13, Ddi2,
Tfrc, Vdac2, Lyar, Clk3, Rbbp7, Slc7a1, Cops2, Cd74, Atp5mc3, Son, Psmb4, Asxl1, Cdkn2c, Mybl2, Cblb, Mrps5, C9h2orf69, Abcb6, Ikzf5, Baat, Nxt1, Gldc, Srrm2, Usp33, Cdca4,
Myo9b, Ldha, Pgap6, Mmp14, Maf, Sik1, Fundc1, Cdc50a, Nipsnap3a, Mki67, H1f0, Kifc1, Ptpn7, Hmgb2, Cbx5, Dhx38, Mtus1, Prmt2ip, Dhrs11, Marcks, Zfp36l1, Atp2b1, B3GNT1, Orc6, Kcna2,
Rnpc3, Cbfb, Pld2, Trnt1, Nup210, Tmpo, Pan3, Brd7, Cops4, Rps8, Gsta2, Rcor1, Slc7a12, Ddx24, Rapsn, Gata1, Tsc22d4, Nsun2, Cdk1, St3gal5, Tollip, Fmnl3, Ypel4, Hcfc1r1, Cd40,
Ciao2b, Prc1, Hmgn1, Eif5b-ps1, Rgs12, Zfp644, Ghdc, Ankrd13c, Papss1, HIAT1, Urod, Fam120a, Abcb10, Pts, Psma5, Kcnn4, Tmem134, Ctbp1, Stmn1, Ubl3, Ube2b, Tnf, Cdh1, Rbis, Rmnd5a,
Tmem14c, Ptpn6, Cpeb4, Gadd45a, Kmt5a, Marchf6, Ceacam9, Slu7, Hypk, Pop7, Anapc2, Cltc, Sars1, Vamp4, Mob2, Stk38, Incenp, S100a4, Pcsk7, Capn15, Tcp11l2, Glod5

Gene set: N-Nitrosodiethylamine-1.67 mg/kg in Saline-Rat-Spleen-1d
